Organism: Homo sapiens
Source: Enrichr library RNAseq Automatic GEO Signatures Human
Set type: genes differentially expressed between conditions of a GEO RNA-seq study

Up-regulated or higher (250):
ABHD18, AC004951.5, AC006449.1, AC006449.2, AC009060.1, AC010970.2, AC026348.1, AC037459.4, AC073333.1, AC138969.4, AC255361.1, ACSF2, ADCK1, ADGRD2, ADGRG2, AGAP5, AL023806.1, AL034550.1, AL049829.1, ANXA9, AP000350.10, APAF1, ARHGEF4, ARSI, ATP2B3,
AVPR2, B4GALNT2, BEST4, BIRC6, BLTP1, BRIP1, BTBD8, C7orf25, CC2D2A, CCDC125, CCDC157, CCR7, CD37, CDA, CDKL5, CENATAC, CEP68, CEP85L, CFAP53, CH17-431G21.1, COL19A1, COL27A1, CORIN, CPAP, CPN2,
CRYGS, CTB-50E14.5, CTD-2369P2.12, CYP39A1, CYP3A5, DCLRE1C, DNAH1, DNAH10OS, DRAXIN, DRC9, DRD4, DSTNP1, DTX2P1, DUSP19, DZIP1L, ECT2L, EGFL8, ELMO1, ERCC6L2, EYS, FAM106A, FAM156A, FAM180B, FAM241A, FBXL13,
FBXL2, FCRL5, FOXL2NB, FRK, FUT1, FXYD3, GABRR2, GALT, GARIN1A, GAS2L1P1, GAS2L3, GCOM1, GHDC, GOLGB1, GPATCH3, GPM6A, GPR173, GPR62, GPRASP1, GRHL1, GTF2IP12, GTF2IP4, HLA-V, HOOK3, HTN1,
IKZF4, IL17RB, IL2RG, IQCJ-SCHIP1, IRAK4, KCNMB1, KIR3DX1, KLF8, LCOR, LDLRAD2, LIN52, LRRC37A15P, LST1, LURAP1, MACF1, MADCAM1, MBTD1, MCF2L2, METTL18, MIPOL1, MMRN2, MTM1, MTR, MYO19, MYO7A,
NBPF20, NBPF8, NEB, NOXA1, NPIPA1, NPL, NSD2, NT5C1A, NUDT8, NUTM2B, NXNL2, OLA1P3, PASK, PCDHB19P, PCDHGC5, PCMTD2, PDXDC2P, PGM5P4, PHC3, PIGG, PKDREJ, PRDM5, PRPF3, PSD4, PTK2B,
PTPN4, PURB, PXMP2, PYDC1, RAPGEF4, RASA4CP, RASGEF1B, REPS2, REV3L, REXO1L1P, RHEBP2, RNPC3, RP1-27O5.3, RP11-219A15.1, RP11-274B21.1, RP11-308D16.2, RP11-315D16.2, RP11-347C12.1, RP11-385D13.1, RP11-435I10.4, RP11-468E2.2, RP11-50E11.2, RP11-5A19.5, RP11-613M10.9, RP11-61N20.3,
RP11-717K11.2, RP11-949J7.8, RP5-864K19.6, RPL23AP21, RPS4XP2, RREB1, RTL9, SENP3-EIF4A1, SESTD1, SH2D3A, SLC1A7, SLC22A20P, SLC26A1, SLC26A10P, SLC26A9, SLC27A5, SLC30A4, SLC44A3, SMAD9, SMG1P4, SMIM10L2A, SPINK9, SPMIP4, SRRM5, STAG3L5P,
STARD9, STAT5A, STK32A, SYTL3, TACC2, TBC1D3B, TBC1D3P5, TEX9, TFAP2E, THEM4, TICAM2, TIPE1, TMEM191A, TMEM213, TMOD4, TMSB15B, TNFRSF25, TONSL, TRPM8, TSC2, TTBK2, TTC23, TTC28, TTC34, TTN,
UCN, UTS2B, WDFY3, WDR97, WFDC1, WNT4, XRCC2, YIPF1, ZBTB16, ZBTB26, ZBTB3, ZBTB37, ZNF142, ZNF182, ZNF214, ZNF233, ZNF577, ZNF660, ZNF681, ZNF69, ZNF707, ZNF713, ZNF805, ZNF836, ZSCAN32

Down-regulated or lower (250):
AARSD1, ABHD17B, AC004985.12, AC006011.4, AC007192.4, AC010547.9, AC023908.1, AC024592.12, AC093724.2, ACBD6, ACER3, ACOT7, ACTR6, ADAM11, ADCK2, ADIPOR2, ADORA2A, AL109923.1, AL513122.1, ALG3, ALKBH4, AMDHD1, AMIGO3, AP000275.65, AP1AR,
ARHGAP45, ARL4D, ARPC4, ART5, ASCC1, ASNSD1, ATP5MJ, ATP6V1F, B3GALT5, BBS12, BOLA2, BRK1, BRSK2, C16orf95, C17orf58, C19orf12, C19orf18, C1QTNF3-AMACR, CCDC13, CCNT1, CDKN2D, CDRT4, CENPBD2P, CEP128, CFAP418,
CFDP1, CH17-13I23.3, CHMP1B2P, CHP2, CIAO3, CINP, CISD1, CITED4, CLP1, CNKSR1, COA8, COIL, COQ3, CPLX1, CTC-435M10.3, CTD-2587H24.1, CWF19L2, CYC1, DDTL, DDX11L1, DDX19A, DLEU1, DLL3, DNAJC24, DNAJC25,
DNAJC5, DYNLL1, DYNLT1, EEF1E1, ELAPOR1, ELOB, EMP1, ENOPH1, ERI3, EXOSC1, FAM162A, FANCA, FARSA, FBXO42, FBXO45, FLYWCH2, FPGS, GAB3, GARIN5A, GCAT, GEMIN6, GMDS, GPHRB, GPLD1, GPR63,
GS1-393G12.13, H2AC19, HCAR1, HCN2, HMGXB4, HNRNPA1L3, HOXA3, HTRA2, KIAA0825, LA16C-306E5.2, LEPROTL1, LRRC24, LSM10, LYPD5, LYPLA2, MAPK9, MASTL, METTL23, MIPEPP3, MLKL, MRPL14, MRPL22, MRPS23, MRPS31P4, MTFR1L,
MTG1, MTHFD2, MYBL1, MYCBPAP, NAXE, NCKIPSD, NDUFA12, NDUFA6, NDUFAF2, NDUFC2, NECAP1, NIFK, NIT1, NOCT, NOTCH4, NPM3, NRF1, NUAK2, NUDT18, NUDT7, ODR4, ORC5, OSBP2, PABIR1, PARL,
PCDHAC2, PCDHGB1, PDCL, PEX3, PFDN2, PHB1, PHOSPHO2, PIK3AP1, PIMREG, POC1A, POU3F1, PPARGC1A, PRADC1, PRH1-PRR4, PRPF40B, PRPS1, PRPSAP2, PSMB1, PSMB3, PSMD14, PVALB, RAB1A, RAB43P1, RAC3, RASSF1,
RBM27, RBMXL1, RNF187, RNF20, RP11-1035H13.3, RP11-176H8.1, RP11-20I23.1, RP11-234B24.6, RP11-313P13.4, RP11-343C2.11, RP11-512M8.5, RP11-762I7.5, RP11-80H5.5, RP11-903H12.5, RP5-1021I20.4, RPS19BP1, RPS6KA1, RPUSD1, RSPH4A, SAT2, SDF2, SELENOO, SEM1, SERTAD4, SFT2D1,
SH3TC1, SHC4, SLC18A2, SLC22A17, SLC25A11, SLC2A5, SLIRP, SMURF2P1, SNRNP25, SNRPG, SNRPN, SNX1, SNX12, SNX24, SPATA2L, SSTR1, ST8SIA1, STX17, SWI5, TIMMDC1, TLCD4-RWDD3, TM9SF1, TMEM179B, TMEM184C, TMEM70,
TMEM8B, TNFSF9, TOB1, TRAPPC6A, TSPAN3, TSTD3P, TUT1, UBE2N, UQCRFS1P1, YARS1, ZBTB21, ZCCHC18, ZDHHC16, ZHX1, ZMAT2, ZNF20, ZNF284, ZNF416, ZNF443, ZNF513, ZNF540, ZNF700, ZNF823, ZNF829, ZSCAN2

Gene set: Transcriptome Statin-Treated Primary Myotubes GSE107998 3
Study: GSE107998
